SORL1
Homo sapiens, Harmonizome dataset CM4AI KOLF21J CRISPRi Gene Perturbation Atlas

sortilin-related receptor, L(DLR class) A repeats containing. This gene encodes a mosaic protein that belongs to at least two families: the vacuolar protein sorting 10 (VPS10) domain-containing receptor family, and the low density lipoprotein receptor (LDLR) family. The encoded protein also contains fibronectin type III repeats and an epidermal growth factor repeat. The encoded protein is translated as a preproprotein and likely plays roles in endocytosis and sorting. There may be an association between expression of this locus and Alzheimer's Disease.[provided by RefSeq, Sep 2010] (NCBI Entrez Gene Database, 6653)

Set type: gene perturbation
Association: gene-gene perturbation associations by differential expression of gene A following perturbation of gene B
Measurement: gene expression by RNA-seq

Increased expression (271):
SPAM1, TAL1, SLC39A4, POSTN, TRPV6, GADL1, GSG1, NOTUM, GUCY2F, SLC28A2, TTLL8, TAS2R1, OLIG1, DMRTC1B, PLIN1, MUC6, PCDHB7, OR2B6, PGBDF, CLEC19A, OR2AG1, WT1, GJB3, ADAM33, GMNC,
MUC22, B3GNT9, ZC3H11B, CACNG3, NLRP1, NLRP6, NLRP5, TMEM88, SERPINC1, GPR17, NKPD1, NXF3, NPC1L1, PRG2, RBP4, GRIN2C, SLC39A12, ASGR2, TPPP, GPAT2, SLC10A5, FGF7, DSPP, RHOJ, ANXA2R,
VPS37D, SPMAP1, PIRT, SAG, BDKRB2, IMPG2, KL, PRDM7, DLK2, COX8C, TAS1R3, SAMD15, CEACAM5, PLCZ1, SH2D2A, SPMIP1, ADAMTSL4-AS2, DUSP13B, LOC124906010, MPIG6B, SPACDR, JAML, GBP6, HBG2, SIM1,
PIWIL3, KLRF1, HCN2, HLF, SLC6A18, ENPP3, CFAP74, SRMS, PDE6A, HTR6, SLC5A7, NPAP1, LIPH, TMPRSS11D, TMPRSS11F, LTC4S, OLAH, PTGDR2, IRF8, POMC, KLHL31, OR2A7, OR2A25, TBX20, SLC22A11,
NRN1, KNG1, MSANTD1, RSAD2, CAMK2A, ERICH6B, WFDC6, LAIR1, FAM177B, IL36R, EMP1, RSPH10B, ENTPD2, KAZALD1, EMX2, CRYBB2, GAB4, GRIN1, OXGR1, RGSL1, EXTL1, PSMD8, UBQLNL, THTPA, CRYBB3,
DRD2, P2RY13, VWA3A, DCT, GSC2, NKX6-2, GPR149, GJB6, ALOX12B, SYT5, OR52N5, NLRP14, SLC38A3, OR4D1, CTSS, TEKT2, HRCT1, THBD, LRRK2, SLC31A2, CHRNA6, HLA-DOB, TF, AMH, CNTF,
KCNK9, GABRD, RNF224, PALMD, TSKS, SYTL5, TGM3, RPA4, NACA2, GRAP2, NGFR, PLA2G4B, C4BPA, ABHD1, GNA15, CYP3A43, ANKRD62, TMEM132E, PMP2, ERVV-2, EPX, SCO2, NDUFS2, LOC124902694, NACAD,
ACSL6, LMO2, H2AC20, MORF4L2, ANKRD36B, GNAS, ZNF600, SHMT1, ING2, FAM131A, TBC1D10B, RPS13, C3orf38, PLPPR3, EGLN2, PHB1, CYCS, CENPU, OR52A5, GOLGA8R, LAG3, NT5C3A, BRICD5, ENDOD1, HSBP1L1,
TICAM1, KCNJ13, SMPDL3A, COL8A2, CCNG2, ZNF587B, MOXD1, ALDOC, DDT, FKBP1B, ARF4, TPGS2, APH1B, RPS15A, RAB26, ITGA9, HEPHL1, C5, TMEM39B, LOX, SPNS2, GAR1, NOP10, RNF181, ACBD3,
NCAPD2, MRPL12, ZKSCAN5, PAN3, NRDC, NBDY, TCIRG1, FSD1, NAB2, MT1X, ACADM, SMIM19, CHCHD1, COPS6, ANKRD16, ALG5, RPS4X, RIF1, KHDRBS1, PA2G4, HSPA4L, RPS6, SPCS1, PDE11A, ZMPSTE24,
ARHGEF6, KCNN2, PITHD1, PANX1, BRD9, LLGL2, IFT20, YBX1, TCL1B, KLK10, RPL8, RAC1, UAP1, DPM3, DISP3, MAGED1, TSPAN15, PSMD3, GYS1, SLC26A8, APIP

Decreased expression (98):
CHPF2 CNTN3 SLC13A5 TNFRSF25 DDX47 CD36 PTPN7 C17orf100 MST1 SGCG BLOC1S3 FAM43B TMC3 KLHL34 COX7A1 PCDHB13 ZC3H11A FAM167B C6orf52 DPYD CLDN5 CRLF2 GDF6 CHCT1 OCA2
ENTPD3 GDPD4 CFAP47 OTOF SMIM17 PEBP4 DCAF12L1 LHX8 DLG4 CEP135 FUT8 HSD17B3 SMIM10L2A GPER1 SORL1 EID2B DYRK1A P3H2 TRABD2A PUS3 FBH1 RECQL5 NPL MTHFD1L NPIPB13
HOOK2 GTF2F2 ATR ZNF319 TEDC1 ATXN7L2 TMSB15C DPP6 ZHX1 MYO7A LRRC8E RCN3 NFX1 SLC5A6 FAM43A DIO2 GCNT2 PDXDC1 IAPP PCDHB15 SSH2 NT5C CCR5AS CRELD1 CTSV
RCOR1 EIF2D NSD2 YBEY ZNF32 USP9X THSD7B ZNF836 GINS1 SRP72 TSEN34 TBC1D30 ARHGAP26 ZMYM2 JUP CCT5 PLEKHA3 SORCS2 DGKI TSPAN18 SEC22C BNC2 MPPED2
